Set: Voriconazole_NCI-H596
Species: Homo sapiens
Database: Harmonizome dataset Tahoe Therapeutics Tahoe 100M Perturbation Atlas
Description: Voriconazole perturbation in NCI-H596 cell line (Tahoe Therapeutics)
Set type: drug perturbation
Association: gene-drug perturbation associations by differential expression of gene following drug perturbation
Measurement: gene expression by RNA-seq

Increased expression (66):
IGF2, HSP90B1, DSCAM, DDX1, VMP1, IGFBP3, FLNB, MEIS2, GOLGA4, RUNX1, ZNF292, PRRC2C, EEF2, ZFAND3, HSP90AB1, PKM, EGFR, NFAT5, SETD5, AKAP13, AKAP12, KMT2C, SLC38A1, ERRFI1, EPS8,
RPS3, RPL23, ANXA2, P4HA1, RPS6, SMURF1, KMT2E, RBPJ, HNRNPC, ZMYND8, PDE10A, TAX1BP1, RPL34, ERO1A, EIF1, GBE1, ESYT2, RBM39, P4HB, CANX, EZR, PUM2, PABPC1, ENO1, PTMA,
PRKCA, ASPH, HSPA5, NALF1, SAMD4A, MED13L, GAPDH, THSD4, TRIO, DST, WDR43, MAML3, CD55, RPL35A, BIRC6, ACTG1

Decreased expression (55):
- NKD1 (NKD inhibitor of Wnt signaling pathway 1)
- PDE4D (phosphodiesterase 4D)
- VIM (vimentin)
- TMSB10 (thymosin beta 10)
- SNX9 (sorting nexin 9)
- ROBO2 (roundabout guidance receptor 2)
- MACF1 (microtubule actin crosslinking factor 1)
- NAV2 (neuron navigator 2)
- FN1 (fibronectin 1)
- RPS16 (ribosomal protein S16)
- PDE3A (phosphodiesterase 3A)
- LAMB3 (laminin subunit beta 3)
- FNDC3B (fibronectin type III domain containing 3B)
- DPP10 (dipeptidyl peptidase like 10)
- CDC42BPA (CDC42 binding protein kinase alpha)
- ITGA6 (integrin subunit alpha 6)
- PPFIBP1 (PPFIB scaffold protein 1)
- RPS8 (ribosomal protein S8)
- MMAB (metabolism of cobalamin associated B)
- LMO7 (LIM domain 7)
- LIMS1 (LIM zinc finger domain containing 1)
- MYOF (myoferlin)
- AGAP1 (ArfGAP with GTPase domain, ankyrin repeat and PH domain 1)
- MAML2 (mastermind like transcriptional coactivator 2)
- CDH13 (cadherin 13)
- STAG2 (STAG2 cohesin complex component)
- INHBA (inhibin subunit beta A)
- SRRM2 (serine/arginine repetitive matrix 2)
- ZBTB20 (zinc finger and BTB domain containing 20)
- NDRG1 (N-myc downstream regulated 1)
- CEMIP (cell migration inducing hyaluronidase 1)
- JMJD1C (jumonji domain containing 1C)
- CALM2 (calmodulin 2)
- CARD16 (caspase recruitment domain family member 16)
- CD44 (CD44 molecule (IN blood group))
- RPLP1 (ribosomal protein lateral stalk subunit P1)
- PSD3 (pleckstrin and Sec7 domain containing 3)
- WSB1 (WD repeat and SOCS box containing 1)
- RBM25 (RNA binding motif protein 25)
- HSP90AA1 (heat shock protein 90 alpha family class A member 1)
- ITGA2 (integrin subunit alpha 2)
- PITPNC1 (phosphatidylinositol transfer protein cytoplasmic 1)
- TCF7L2 (transcription factor 7 like 2)
- IMMP2L (inner mitochondrial membrane peptidase subunit 2)
- KHDRBS1 (KH RNA binding domain containing, signal transduction associated 1)
- RPLP2 (ribosomal protein lateral stalk subunit P2)
- GMDS (GDP-mannose 4,6-dehydratase)
- PGK1 (phosphoglycerate kinase 1)
- RERE (arginine-glutamic acid dipeptide repeats)
- WASF2 (WASP family member 2)
- SERPINE1 (serpin family E member 1)
- RABGEF1 (RAB guanine nucleotide exchange factor 1)
- ARHGEF12 (Rho guanine nucleotide exchange factor 12)
- EFNA5 (ephrin A5)
- RPL26 (ribosomal protein L26)
